# Omeprazole (sodium)_RPMI-7951

Organism: Homo sapiens
Source: Harmonizome dataset Tahoe Therapeutics Tahoe 100M Perturbation Atlas
Set type: drug perturbation
Association: gene-drug perturbation associations by differential expression of gene following drug perturbation
Measurement: gene expression by RNA-seq

Omeprazole (sodium) perturbation in RPMI-7951 cell line (Tahoe Therapeutics)

Increased expression (100):
SPARC VEGFA GBE1 NDRG1 MT2A KCNMA1 MSN TGM2 CD109 SERPINE1 POTEF FOSL1 FAM13A AKAP12 CDCP1 P4HA1 MEF2A INPP4B MMP12 YEATS2 BNIP3L ARRDC3 UBA6 ESYT2 CENPF
MYH9 TMF1 RAD51B TRIO NGLY1 CDK19 HSP90AA1 ANGPTL4 ZFP36L1 ZNF292 HNRNPDL P4HB MKI67 PHC3 INSIG2 XPO1 FLNB NUP58 PFKP L1CAM ANKRD12 AXL C1D OPTN TGFBI
PLOD1 PTPN14 INSIG1 TOP2A MMP2 RAB8B HDAC9 CD163L1 ITGB5 UACA RELA RBMS3 ZNF148 PLIN2 MTSS1 PLP2 MYO1B TPM1 DDIT4 CCDC88A SPRED1 CBX3 PLAUR SKAP2 CEP192
DEPP1 SNAPC3 FBXL5 THBS1 TIMP2 ENO2 CYB5R3 ZNF160 SMC4 ZNF395 NCKAP1 COLEC10 CALD1 CEP152 ABHD2 CA12 CDON EGLN1 ABCA1 PKM FAM162A ARHGAP11A MIGA1 USP37 RPL3

Decreased expression (100):
HSPA5, VIM, CD44, EXT1, HSP90B1, PALM2AKAP2, TIMP3, ZEB1, RAB7A, AHNAK, BIRC6, NPAS2, TNNC1, HDLBP, FRMD4A, PTPRG, FAM20C, RRBP1, SP100, RABGEF1, GLIS3, COL1A1, FBXO11, ZSWIM6, CALU,
ITGB1, CEMIP, CANX, HLA-B, HNRNPA2B1, GNB1, RAB1A, ANXA2, ARPC2, COL4A2, RBM39, ZFAND3, AGAP1, IER3, TOP1, ABL2, LOC112694756, SVIL, SENP5, COL1A2, DNAAF9, CDK13, STAT1, SLIT2, GFPT1,
HPCAL1, PDLIM5, GNAS, TPT1, SOD2, HMGA2, HLA-C, ARIH1, WWTR1, CAPZB, SCLT1, VCL, SEC31A, MKLN1, AOPEP, IARS1, ANKRD11, INTS6, LARP4B, FMNL2, RAB2A, ACTN1, ASH1L, NF1, HM13,
PARP14, EGR1, NCOA7, ANKHD1, TMSB10, GLG1, TFPI2, ERRFI1, LPP, TJP1, TPM4, PEAK1, RASSF8, SLC25A37, KDM3A, ARL6IP1, IQGAP1, GOLGB1, FN1, PITPNC1, ASPH, MMP14, ARF1, CHD9, PAX3
